LJP006 HS578T 3H-CGP-60474-3.33
Homo sapiens, Enrichr library LINCS L1000 Chem Pert

Set type: genes differentially expressed after treatment with a drug or compound
Resource: https://clue.io/

Up-regulated or higher (74):
HLA-DQA1 WFDC2 DES IFI6 ARL3 CEACAM6 GALNT7 ERBB4 GDE1 SCARB2 CPE MXRA5 QPCT PLA2G2A LCN2 GPX3 AOC1 SPARCL1 BLNK NMU LYZ C7 TSPAN1 COL3A1 PKIA
RPIA ADA2 COL6A3 FAM120A PREPL RGS5 SULT1C2 PCP4 CERS6 SERPINA3 ZSCAN18 CAV2 GALNT12 PLVAP CFD TBC1D9 SERPINA1 EPHB2 PAX8 PTPRD ST6GAL1 CCL20 RPL39L EIF5A CCND2
PTGS1 CILP ADH1B GPC4 MAOA SELENOW GUK1 PRKAR2B FEZ2 ITM2A FHL1 TNNT1 TFPI2 CFB MMP9 CPVL CHST15 GPM6A RAMP1 PAN2 MAB21L2 SCD SERPINF1 ROBO1

Down-regulated or lower (99):
- ADM (adrenomedullin)
- AHR (aryl hydrocarbon receptor)
- ARL4A (ARF like GTPase 4A)
- ARL4C (ARF like GTPase 4C)
- AURKA (aurora kinase A)
- BAMBI (BMP and activin membrane bound inhibitor)
- BCL10 (BCL10 immune signaling adaptor)
- BTG1 (BTG anti-proliferation factor 1)
- CALML5 (calmodulin like 5)
- CBR3 (carbonyl reductase 3)
- CCNE2 (cyclin E2)
- CDC25A (cell division cycle 25A)
- CDCA4 (cell division cycle associated 4)
- CDKN1B (cyclin dependent kinase inhibitor 1B)
- CEBPB (CCAAT enhancer binding protein beta)
- CHIC2 (cysteine rich hydrophobic domain 2)
- DDIT4 (DNA damage inducible transcript 4)
- DKK1 (dickkopf Wnt signaling pathway inhibitor 1)
- DNAJA1 (DnaJ heat shock protein family (Hsp40) member A1)
- DNAJB1 (DnaJ heat shock protein family (Hsp40) member B1)
- DNTTIP2 (deoxynucleotidyltransferase terminal interacting protein 2)
- DUSP2 (dual specificity phosphatase 2)
- DUSP5 (dual specificity phosphatase 5)
- DUSP6 (dual specificity phosphatase 6)
- EIF4A1 (eukaryotic translation initiation factor 4A1)
- EIF5 (eukaryotic translation initiation factor 5)
- ETS2 (ETS proto-oncogene 2, transcription factor)
- FASTKD5 (FASTK mitochondrial RNA regulator 5)
- FOSL1 (FOS like 1, AP-1 transcription factor subunit)
- FOXG1 (forkhead box G1)
- GABRP (gamma-aminobutyric acid type A receptor subunit pi)
- GADD45A (growth arrest and DNA damage inducible alpha)
- GADD45B (growth arrest and DNA damage inducible beta)
- GCLM (glutamate-cysteine ligase modifier subunit)
- GNAS (GNAS complex locus)
- HES1 (hes family bHLH transcription factor 1)
- HMOX1 (heme oxygenase 1)
- HOXA10 (homeobox A10)
- HOXA5 (homeobox A5)
- ID2 (inhibitor of DNA binding 2)
- IER2 (immediate early response 2)
- IER3 (immediate early response 3)
- IER5 (immediate early response 5)
- INSIG1 (insulin induced gene 1)
- JAG1 (jagged canonical Notch ligand 1)
- JMJD6 (jumonji domain containing 6, arginine demethylase and lysine hydroxylase)
- JUN (Jun proto-oncogene, AP-1 transcription factor subunit)
- JUNB (JunB proto-oncogene, AP-1 transcription factor subunit)
- JUND (JunD proto-oncogene, AP-1 transcription factor subunit)
- KAT6A (lysine acetyltransferase 6A)
- KLF10 (KLF transcription factor 10)
- KLF6 (KLF transcription factor 6)
- KRT15 (keratin 15)
- LAMA3 (laminin subunit alpha 3)
- LDLR (low density lipoprotein receptor)
- MAFB (MAF bZIP transcription factor B)
- MAFF (MAF bZIP transcription factor F)
- MAPK6 (mitogen-activated protein kinase 6)
- MAT2A (methionine adenosyltransferase 2A)
- MCL1 (MCL1 apoptosis regulator, BCL2 family member)
- MSX1 (msh homeobox 1)
- MYC (MYC proto-oncogene, bHLH transcription factor)
- NFIL3 (nuclear factor, interleukin 3 regulated)
- NFKBIA (NFKB inhibitor alpha)
- NUP62 (nucleoporin 62)
- NXT1 (nuclear transport factor 2 like export factor 1)
- PHLDA1 (pleckstrin homology like domain family A member 1)
- PHLDA2 (pleckstrin homology like domain family A member 2)
- PLCXD1 (phosphatidylinositol specific phospholipase C X domain containing 1)
- PPIF (peptidylprolyl isomerase F)
- PPP1R15A (protein phosphatase 1 regulatory subunit 15A)
- PTX3 (pentraxin 3)
- PUF60 (poly(U) binding splicing factor 60)
- RAP2B (RAP2B, member of RAS oncogene family)
- RBM15 (RNA binding motif protein 15)
- RUNX3 (RUNX family transcription factor 3)
- SERTAD2 (SERTA domain containing 2)
- SIK1 (salt inducible kinase 1)
- SLC2A3 (solute carrier family 2 member 3)
- SMAD7 (SMAD family member 7)
- SNRPE (small nuclear ribonucleoprotein polypeptide E)
- SOX9 (SRY-box transcription factor 9)
- SUV39H1 (SUV39H1 histone lysine methyltransferase)
- TFAP2A (transcription factor AP-2 alpha)
- TFAP2C (transcription factor AP-2 gamma)
- TGFBR3 (transforming growth factor beta receptor 3)
- TGIF1 (TGFB induced factor homeobox 1)
- TIPARP (TCDD inducible poly(ADP-ribose) polymerase)
- TM4SF1 (transmembrane 4 L six family member 1)
- TOB1 (transducer of ERBB2, 1)
- TSC22D2 (TSC22 domain family member 2)
- TUBA4A (tubulin alpha 4a)
- UPP1 (uridine phosphorylase 1)
- VEGFA (vascular endothelial growth factor A)
- WEE1 (WEE1 G2 checkpoint kinase)
- XBP1 (X-box binding protein 1)
- YRDC (yrdC N6-threonylcarbamoyltransferase domain containing)
- ZFP36L1 (ZFP36 like 1 zinc finger CCCH-type)
- ZFP36L2 (ZFP36 like 2 zinc finger CCCH-type)
